# Belumosudil (mesylate)_Hs 766T

Organism: Homo sapiens
Source: Harmonizome dataset Tahoe Therapeutics Tahoe 100M Perturbation Atlas
Set type: drug perturbation
Association: gene-drug perturbation associations by differential expression of gene following drug perturbation
Measurement: gene expression by RNA-seq

Belumosudil (mesylate) perturbation in Hs 766T cell line (Tahoe Therapeutics)

Increased expression (100):
TIMP3, LMO7, HSP90AA1, RPS8, ALCAM, RAI14, MTSS1, PDE4D, KCNMA1, CD55, PALM2AKAP2, ST3GAL6, FTH1, CD44, SLC35F3, KLF5, GRB10, HSPH1, ABI3BP, UBC, H1-0, NFATC2, PDLIM5, EXT1, BHLHE40,
HSP90AB1, RPS6, HERC4, RPL4, HLA-E, TPT1, AHNAK, CALB1, SLC5A3, RPS3, ZSWIM6, RASAL2, ATP1B1, SOD2, AKAP13, HSPG2, INTS6, ANXA1, SQSTM1, CNTNAP3, SULF2, ABTB2, DOK5, ANO1, RPL13A,
DUSP6, NAV2, GBE1, JMJD1C, RNF217, SLC12A2, RPS12, SRRM2, SLC2A1, HMGA2, MT1E, RPS25, FAM107B, RPL37, EIF4G3, HDAC9, DNAJA1, RND3, IL1RAPL1, ABL2, CAMK1D, EIF3A, TAF1D, RPL12, PRSS23,
HIVEP3, PTK2, RPL8, MACF1, MEGF6, EMP1, SCD, HSPA1A, RABGAP1L, RPL21, SLC14A1, RACK1, CSTB, GNPDA1, MDK, NPM1, GNB1, PPP1R15A, RPLP0, PDGFB, RPS23, RPL31, PITPNC1, IFI44L, NHS

Decreased expression (100):
- FLNB (filamin B)
- NDRG1 (N-myc downstream regulated 1)
- NAMPT (nicotinamide phosphoribosyltransferase)
- BCL2L1 (BCL2 like 1)
- POTEF (POTE ankyrin domain family member F)
- MYH9 (myosin heavy chain 9)
- CUL4B (cullin 4B)
- ITGA6 (integrin subunit alpha 6)
- GPRC5A (G protein-coupled receptor class C group 5 member A)
- SULF1 (sulfatase 1)
- ANLN (anillin, actin binding protein)
- PLAT (plasminogen activator, tissue type)
- RBM39 (RNA binding motif protein 39)
- KRT17 (keratin 17)
- ITCH (itchy E3 ubiquitin protein ligase)
- GAPDH (glyceraldehyde-3-phosphate dehydrogenase)
- RIN2 (Ras and Rab interactor 2)
- MSN (moesin)
- PHLDB2 (pleckstrin homology like domain family B member 2)
- ASPH (aspartate beta-hydroxylase)
- DHRS3 (dehydrogenase/reductase 3)
- ARFGEF2 (ARF guanine nucleotide exchange factor 2)
- MYOF (myoferlin)
- TMSB10 (thymosin beta 10)
- PGK1 (phosphoglycerate kinase 1)
- HSP90B1 (heat shock protein 90 beta family member 1)
- FOXO1 (forkhead box O1)
- EFHD2 (EF-hand domain family member D2)
- CANX (calnexin)
- ITGB1 (integrin subunit beta 1)
- SERINC3 (serine incorporator 3)
- OGA (O-GlcNAcase)
- PLEC (plectin)
- ITGA2 (integrin subunit alpha 2)
- TPX2 (TPX2 microtubule nucleation factor)
- MCL1 (MCL1 apoptosis regulator, BCL2 family member)
- CEMIP (cell migration inducing hyaluronidase 1)
- HSD17B2 (hydroxysteroid 17-beta dehydrogenase 2)
- PLEKHA1 (pleckstrin homology domain containing A1)
- SMAD3 (SMAD family member 3)
- TNFRSF10D (TNF receptor superfamily member 10d)
- SLC45A4 (solute carrier family 45 member 4)
- NCOA3 (nuclear receptor coactivator 3)
- NEK7 (NIMA related kinase 7)
- SPAG9 (sperm associated antigen 9)
- RICTOR (RPTOR independent companion of MTOR complex 2)
- ARRDC3 (arrestin domain containing 3)
- KMT2E (lysine methyltransferase 2E (inactive))
- RAB6A (RAB6A, member RAS oncogene family)
- ERC2 (ELKS/RAB6-interacting/CAST family member 2)
- RPS21 (ribosomal protein S21)
- ANKRD33B (ankyrin repeat domain 33B)
- KDM6A (lysine demethylase 6A)
- CTNND1 (catenin delta 1)
- YWHAZ (tyrosine 3-monooxygenase/tryptophan 5-monooxygenase activation protein zeta)
- TPM4 (tropomyosin 4)
- FN1 (fibronectin 1)
- LNPEP (leucyl and cystinyl aminopeptidase)
- PDLIM1 (PDZ and LIM domain 1)
- PPFIBP1 (PPFIB scaffold protein 1)
- SEMA4B (semaphorin 4B)
- IGF2 (insulin like growth factor 2)
- CLINT1 (clathrin interactor 1)
- CAPZA1 (capping actin protein of muscle Z-line subunit alpha 1)
- WSB1 (WD repeat and SOCS box containing 1)
- RPS2 (ribosomal protein S2)
- MINDY2 (MINDY lysine 48 deubiquitinase 2)
- ETS1 (ETS proto-oncogene 1, transcription factor)
- CTNNA1 (catenin alpha 1)
- EZR (ezrin)
- ITGA3 (integrin subunit alpha 3)
- PODXL (podocalyxin like)
- EPHA2 (EPH receptor A2)
- CAPRIN2 (caprin family member 2)
- LMNA (lamin A/C)
- BLCAP (BLCAP apoptosis inducing factor)
- NR3C1 (nuclear receptor subfamily 3 group C member 1)
- PRELID2 (PRELI domain containing 2)
- METTL15 (methyltransferase 15, mitochondrial 12S rRNA N4-cytidine)
- NCEH1 (neutral cholesterol ester hydrolase 1)
- KDM3A (lysine demethylase 3A)
- MATR3 (matrin 3)
- NUP58 (nucleoporin 58)
- SMG1 (SMG1 nonsense mediated mRNA decay associated PI3K related kinase)
- SLC20A1 (solute carrier family 20 member 1)
- ADAM17 (ADAM metallopeptidase domain 17)
- LOC112694756 (uncharaterized LOC112694756)
- FAR1 (fatty acyl-CoA reductase 1)
- PDK3 (pyruvate dehydrogenase kinase 3)
- PKM (pyruvate kinase M1/2)
- TOP2A (DNA topoisomerase II alpha)
- NUCKS1 (nuclear casein kinase and cyclin dependent kinase substrate 1)
- CAP1 (cyclase associated actin cytoskeleton regulatory protein 1)
- TRPC4AP (transient receptor potential cation channel subfamily C member 4 associated protein)
- USP9X (ubiquitin specific peptidase 9 X-linked)
- XPO1 (exportin 1)
- TNS4 (tensin 4)
- TXNRD1 (thioredoxin reductase 1)
- FOSL1 (FOS like 1, AP-1 transcription factor subunit)
- NRG1 (neuregulin 1)
